Organism: Homo sapiens
Source: Enrichr library LINCS L1000 Chem Pert Consensus Sigs
Set type: genes differentially expressed after treatment with a drug or compound
Resource: https://maayanlab.cloud/sigcom-lincs/#/Download

Up-regulated or higher (244):
ABCG2, ACOT9, ADAMTS1, ADGRL3, AKAP8L, AKIRIN1, ALCAM, ALDH1A3, AMOTL2, ANKRD11, ANXA3, APOLD1, AR, AREG, ARG1, ARHGAP29, ARHGDIB, ARID5B, ASCL1, ASXL1, ATF3, ATP1B3, BCHE, BMP2, BNIP2,
BRD2, BRD4, BTG3, CCDC86, CCL19, CCL20, CCN1, CCN2, CCNL1, CD55, CDC20, CEACAM8, CGA, CKB, CLEC2B, CLEC5A, CNR1, COL11A1, COL4A6, CPM, CRABP2, CSGALNACT1, CSRP2, CST6, CTNNB1,
CTSG, CXADR, CXCL1, CXCL14, CXCL2, CXCL3, CXCL8, CYP1A2, DCK, DCP1A, DDX21, DDX3Y, DEGS1, DHX15, DNALI1, DUSP1, DUSP6, EDN1, EFNA1, EGR1, EIF1AY, EIF5A, ELF1, EMP3, ENAH,
EREG, ETS2, EZR, F2R, F3, FBXO11, FGF9, FOSB, FOXF1, FST, GABPB1, GADD45A, GADD45B, GOLGA8H, GPM6A, GPR183, GPRC5A, GREM1, GSTM3, HAUS2, HERC5, HES1, HLA-DQA1, HMGCS1, HNRNPDL,
HNRNPH1, HNRNPK, ID3, ID4, IER3, IFITM1, IFITM2, IFITM3, IFRD2, IL7R, JMJD1C, JMJD6, JUNB, KCNJ2, KDM5D, KDM6B, KLF5, KLF6, KLF7, KLK5, KRT1, LCN2, LEPR, MAFF, MARCKSL1,
MCL1, MEIS2, MMP9, MSX1, MT1E, MT1F, MT1G, MT1H, MT1HL1, MXRA5, NAA15, NDRG1, NFKBIA, NIP7, NKX2-1, NPIPB3, NR3C1, NR4A2, NUFIP1, NUP58, NUSAP1, NXN, OASL, OPHN1, ORC6,
OXSR1, PDE4B, PDGFD, PIM1, PLAGL1, PLOD2, PLP1, PMAIP1, PNISR, PNN, PPP1R15A, PPT1, PRR11, PSTPIP2, PTBP1, PTBP2, PTGS2, PTTG1, PUF60, RAB38, RAB7A, RAPGEF2, RASSF1, RBM25, RBM39,
REG3A, RELB, RGCC, RGS1, RGS16, RGS2, RGS5, RLF, RNASE1, RNF43, RP2, RRN3, RRP12, RSRC2, RUBCNL, RYBP, S100A8, S100A9, SAMSN1, SAT1, SCD5, SCG2, SCG5, SCYL3, SELENBP1,
SEMA3A, SERPINB2, SERPINB9, SHCBP1, SINHCAF, SLC12A2, SLC39A8, SLC4A4, SLIT2, SOX9, SPAG9, SPRY1, SRSF10, SRSF5, ST6GALNAC5, STOM, TACC1, TAF1D, TCERG1, TENT5A, TFPI2, THBD, THBS1, TIPARP, TMEM123,
TMEM45A, TNFAIP3, TNFRSF12A, TSC22D2, TSPAN4, U2AF2, U2SURP, UBE2C, USP12, USP36, WAC, WEE1, WSB1, YRDC, YWHAE, ZBTB10, ZFP36, ZNF160, ZNF721

Down-regulated or lower (246):
ABCC4, ABHD2, ABHD4, ACOT7, ACTA1, ACTA2, ADCY1, ADD3, ADO, AKAP7, AKR1B1, AKR1B10, AKR1C1, AKR1C2, AKR1C3, ALDH1A1, ALDH3A1, ALG6, ALOX5, ANGPT1, ANKRD46, ANPEP, ANXA4, ARHGEF40, ASF1A,
ASNS, ATP2A2, ATP2B2, B4GAT1, BAG3, BCAP31, BET1, BIN1, BRINP1, BSCL2, C2CD5, CADPS2, CBR1, CBR3, CBS, CCDC92, CCT4, CD1B, CDK5, CEMIP, CETN2, CGRRF1, CHAC1, CLDN10, CNPY3,
COX5B, COX7A1, CP, CREB3L1, CRNKL1, CRYAB, CRYM, CRYZL1, CST3, CTSE, DAPK1, DDIT4, DENND1B, DNAJB1, DNAJB2, DNPEP, DPYSL2, EFHD1, EIF5, ELF5, ELP1, EML3, ENPP1, FAHD2A, FBP1,
FUT8, FXYD3, FZD2, G6PD, GABRP, GALNT12, GALNT3, GMDS, GOLM1, GPX2, GRN, GSTO1, HGD, HMG20B, HMOX1, HPCAL1, HPGD, HSD17B2, HSPA1A, HSPA6, HSPA8, IDH1, IMPA2, JAG1, JAK1,
KAZN, KBTBD11, KCNS3, KDELR3, KEAP1, KRCC1, KRT18, KRT19, L1CAM, LDAH, LIPA, LIPT1, LPCAT4, MACF1, MAGED1, MBTPS1, MEIS1, METTL5, MEX3D, MGP, MICAL2, MKKS, MSMB, MSRB1, MTIF2,
MUC5AC, MUC5B, MYBPC1, MYL2, NAGK, NCALD, NDRG2, NDUFB5, NHERF1, NIF3L1, NIT2, NMRK1, NNMT, NPRL2, NPTXR, NQO1, NQO2, NR1H3, NR2F6, NSDHL, NUP37, PAN2, PAPSS1, PGD, PHYH,
PIP4K2B, PIR, PKM, PLAAT4, PLEKHF1, PMS1, POLD4, PPARG, PPP1R1A, PPP1R3C, PRKCZ, PRKD3, PRR4, PRUNE1, PSAP, PSAT1, PSMB9, PTER, PTPN3, PURA, R3HDM1, RAB29, RAD23B, RIDA, RNF187,
RTL8C, SCD, SEL1L, SERPINA1, SERPINA3, SERPINB5, SFXN3, SH3YL1, SIDT2, SIX1, SLC24A3, SLC27A3, SLC2A10, SLC33A1, SLC7A7, SMAD1, SMAP1, SMC1A, SORBS1, SPINK1, SPRED2, STAMBP, STARD7, STATH, STEAP1,
STEAP3, STN1, STUB1, SUCLG1, SULT1C2, SYT1, TALDO1, TBC1D16, TBL1XR1, TCEA2, TCN1, TDO2, TFF1, TFF2, THYN1, TIMM9, TMEM14A, TMEM187, TMPRSS4, TMX4, TNFSF10, TNNC1, TPD52L1, TRIB2, TRIB3,
TRIM29, TSLIG3A, TSPAN8, TTN, TWF2, TXNDC9, UBL4A, UCHL1, UNC50, USO1, VOPP1, WASHC3, WIPI1, WNT5A, XPNPEP1, XPOT, YKT6, ZDHHC6, ZMYM3, ZNF185, ZNF32

Set: Digoxigenin
